Organism: Homo sapiens
Source: Enrichr library LINCS L1000 Chem Pert
Set type: genes differentially expressed after treatment with a drug or compound
Resource: https://clue.io/

Up-regulated or higher (29):
- AP3S2 (adaptor related protein complex 3 subunit sigma 2)
- ERC2 (ELKS/RAB6-interacting/CAST family member 2)
- FGA (fibrinogen alpha chain)
- IFNA2 (interferon alpha 2)
- NQO2 (N-ribosyldihydronicotinamide:quinone dehydrogenase 2)
- PLSCR2 (phospholipid scramblase 2)
- PLSCR4 (phospholipid scramblase 4)
- PLXDC1 (plexin domain containing 1)
- PLXNB1 (plexin B1)
- PODXL (podocalyxin like)
- POLR3F (RNA polymerase III subunit F)
- POP5 (POP5 ribonuclease P/MRP subunit)
- PRX (periaxin)
- RFX1 (regulatory factor X1)
- RIMS2 (regulating synaptic membrane exocytosis 2)
- SERPINB13 (serpin family B member 13)
- SERPINB3 (serpin family B member 3)
- SIKE1 (suppressor of IKBKE 1)
- SLC22A1 (solute carrier family 22 member 1)
- SLC29A1 (solute carrier family 29 member 1 (Augustine blood group))
- SLC38A7 (solute carrier family 38 member 7)
- SNAPC3 (small nuclear RNA activating complex polypeptide 3)
- SOD2 (superoxide dismutase 2)
- SPINK2 (serine peptidase inhibitor Kazal type 2)
- SPPL2B (signal peptide peptidase like 2B)
- SQLE (squalene epoxidase)
- SRC (SRC proto-oncogene, non-receptor tyrosine kinase)
- SSTR3 (somatostatin receptor 3)
- TGFB1 (transforming growth factor beta 1)

Down-regulated or lower (32):
ADAM17 ADCY9 ADM ADSS2 ALDH7A1 AP1M2 ARHGEF18 ATG9A BTD CADM4 CCDC30 CD86 CHEK1 COPS8 CREB3L1 DLEC1 DPT EXTL1 FBXO9 FSTL3 KBTBD2 LSR MRPS16 NALF2 PEX11A
PIN1 RBM15B TBC1D1 TEAD3 TMEM109 TPD52L2 ZNF586

Gene list: CPC020 PC3 24H-piperacillin-10.0
